Signature: ERLOTINIB
Species: Homo sapiens
Database: PTMsigDB
Category: sites that change under a treatment, curated by PhosphoSitePlus

Proteins with sites that go up (3):
- BCAR1 (BCAR1 scaffold protein, Cas family member): Y234 up; PMID 23882028, 24919575
- PTK2 (protein tyrosine kinase 2): Y861 up; PMID 23882028, 24919575
- NEDD9 (neural precursor cell expressed, developmentally down-regulated 9): Y317 up; PMID 23882028, 24919575

Proteins with sites that go down (10):
- AKT1 (AKT serine/threonine kinase 1): S473 down; PMID 15657067, 22973961
- CBL (Cbl proto-oncogene): Y674 down; PMID 22115753, 24919575
- DLG3 (discs large MAGUK scaffold protein 3): Y673 down; PMID 23882028, 24919575
- EGFR (epidermal growth factor receptor): Y1016 down; Y1069 down; Y1092 down; Y1110 down; Y1172 down; Y1197 down; Y869 down; PMID 15657067, 25573954, 16843263, 15329413, 21080693, 24252946 and 5 more
- ERBB3 (erb-b2 receptor tyrosine kinase 3): Y1289 down; PMID 23882028, 24919575
- GAB1 (GRB2 associated binding protein 1): Y659 down; PMID 23882028, 24919575
- MAPK1 (mitogen-activated protein kinase 1): T185 down; Y187 down; PMID 15657067, 25573954, 22973961, 24919575, 23882028
- MAPK3 (mitogen-activated protein kinase 3): T202 down; Y204 down; PMID 15657067, 25573954, 22973961, 24919575, 23882028
- RAB7A (RAB7A, member RAS oncogene family): Y183 down; PMID 23882028, 24919575
- SHC1 (SHC adaptor protein 1): Y349 down; Y427 down; PMID 15657067, 24919575, 23882028
